Organism: Homo sapiens
Source: Enrichr library LINCS L1000 Chem Pert Consensus Sigs
Set type: genes differentially expressed after treatment with a drug or compound
Resource: https://maayanlab.cloud/sigcom-lincs/#/Download

Up-regulated or higher (247):
DEGS1, ZYX, PLXNA1, DENND2A, GSDME, GRN, HMGCS1, PHLDA2, ITGB4, PLAT, PTPRE, HSD3B1, ADH5, HNRNPA2B1, VCL, HMGA1, BCAM, PLXNB2, NRCAM, SNCA, ITPK1, SMAD3, FBXW2, GDPD5, JAG1,
ISG15, DPP4, F2R, NUP62, SORBS1, MTERF3, STK10, MAP1B, IQSEC1, G3BP1, SMTN, FLG, TYRP1, TES, FSCN1, ZEB1, FLNA, HK1, PNPLA6, SCML1, LOXL1, MPRIP, QKI, DPYSL2, MYH10,
CENPB, LGALS1, FABP7, OSBPL10, PDZD2, PTX3, UFM1, PTPRZ1, CRISPLD2, KRT19, SPOCK1, ROBO1, HBB, NID1, DHRS2, RBPMS, CDH2, MICAL2, CTNNAL1, TAGLN, IGF1R, SFN, FEZ1, PRKCA, TPM2,
TMEM158, RDH14, DACH1, CAMSAP2, IFITM1, SMG7, NXN, AXL, PDGFA, EBNA1BP2, NES, LYPD1, NACC2, HMGCS2, CARD10, DUSP5, TRIP10, MICALL2, CCN1, TP53, IFITM2, ITPR3, MARCKSL1, ATMIN, GPM6A,
NEDD9, CDC25B, HNRNPAB, OAS2, CTSD, ADARB1, ALDH7A1, TFAP2A, ANXA5, IRF7, IRAK1, CD93, SLC6A8, KRT23, GLS, UCP2, ASCC3, SMS, ACSL1, OAS3, SOS2, ZNF160, ARAP3, MACF1, PYGB,
CYP51A1, MCAM, ADO, TGFB1, TNFAIP2, KCTD12, ENTPD6, CTPS1, AREL1, NUP210, IL20RA, ERVMER34-1, SLC35F2, MSN, NCF2, TMEM131L, GNPTAB, BGN, KRT8, MGST2, ADGRF5, PCNA, ATP8B1, TMPRSS2, NOP56,
TGM2, ACTN4, GOLPH3, DUSP6, CCN2, ARHGAP29, PI3, COL4A1, BCL2L1, CAPRIN2, LGALS3, ABHD2, NFIB, S100A2, MYBL1, HPD, TGFB1I1, NUAK1, PPP4R1, SULT1C2, TNFRSF10B, IFI27, TCF7, DKK1, FHL1,
HAPLN1, MYL9, FKBP1A, SEH1L, GPRC5B, TAGLN2, NREP, MARCKS, PKM, RHOBTB3, SMC1A, ITGA3, IFI6, PFAS, IER3, TNIP1, SAMD4A, ECM1, PDLIM7, IFI44, ELOVL6, CLIC5, AGPAT5, GGT1, VOPP1,
AGRN, FABP1, LGALS3BP, PPP1R14B, APLP2, PLK2, PXN, DVL1, SH3GLB2, PRPS2, SORL1, KLK2, SLC25A32, DPYSL3, SORBS3, EPB41L2, GALNT6, CRYBG1, DUSP7, HACD2, IFI44L, COL4A2, ACTA2, G0S2, SPATA20,
LPCAT1, REEP1, CSK, NCKAP1, EIF5B, SACS, CDC42EP3, TIMM22, PODXL, SPRY4, TM4SF1, GPRC5A, SUN1, LAMC2, LACTB2, TAX1BP3, KRT14, RPIA, PXDN, NDUFS6, SEMA3C, LPL

Down-regulated or lower (247):
BANP, NDN, LAMTOR5, CD200, BLNK, MXI1, CSF2RB, DUSP11, FCER1A, ATP6V1G1, PPWD1, LAMTOR3, CITED2, DDIT4, LHFPL2, ELANE, NMT1, GABRP, RCHY1, YPEL5, ASNSD1, CXCL13, TCN1, S100P, STMN1,
NCK1, UBE2E3, SFRP4, HSPA1A, DYRK4, BEX4, CTSS, DUSP1, DHRS9, GTF2B, BPIFA1, TFPI, TMEM59, SAXO6, MT1M, GTF3C3, MYB, MFSD1, BEX1, CXCL9, BNIP3, BRF2, ATF3, RNFT1, PEG3,
LGR5, TFPI2, SLC35A1, MYC, PRTN3, DDIT3, KRT15, PPP1R3C, CST7, CASP4, EHF, ERLIN1, GALNT12, KRT13, JCHAIN, CXCL2, ASNS, UAP1, SEMA4A, SCGB2A1, RGS10, SLC35B1, CALU, SERPING1, CHIC2,
PITX1, B3GNT2, WBP1L, IGFBP3, EAF2, ALOX5, KCNE4, UQCRC2, MRPL35, POT1, RPS6KA5, IGFBP2, MAGOH, PRKAR2B, LTF, PER2, LRIF1, EFHC2, SLPI, EAPP, TM2D1, TPD52L1, TMPRSS3, GULP1, ZNHIT3,
HNRNPA1, HLA-DRB1, ITGB3BP, LGMN, UCHL1, CLEC2B, COPS2, DLK1, LMBRD1, TMT1A, MPO, HEBP2, CNPY2, TDP2, TGDS, RAD23B, HLA-DRA, DRC9, FNTA, RNF130, HERPUD1, PRAME, FGB, DEPTOR, NPY1R,
SERPINB2, SIAH2, RESF1, CDK2AP2, PELO, SELENOP, COL15A1, ZBTB16, DAZAP2, GLA, KLHDC10, ENPP4, TXNIP, ELAVL1, AHCYL1, ERBB4, RPA2, COMMD10, PLAAT4, MED28, CRELD2, FAM117A, HSD17B11, NFE2L2, NR1H3,
PRSS16, MTO1, RAB13, ZNF395, FUCA1, ELF1, OSER1, TSC22D3, ALDH1A1, NFYA, PLTP, RARRES1, SCD5, SPP1, CFAP20, SERPINI1, HSPB1, STXBP6, ACP5, IRS2, ITM2C, CCNA2, PSMD3, FMOD, MS4A3,
TENT5C, NMB, CLEC11A, GSTO1, ADD3, CD164, ASPH, PCLAF, BET1, SDF2L1, PLPP1, HSPA6, RSRC2, GDE1, SERP1, NTS, ATP1B1, CAPN6, ZBTB35, ADAM28, SELENOT, DNAJB9, ZBTB5, ERCC5, MMP8,
PRG2, BBOX1, RAB20, ACOT13, CCNH, RIT1, MPC2, ASH2L, CFH, ADAMDEC1, YIPF5, C3AR1, SLC38A2, CTSK, HBP1, GTF2A2, PFDN5, FGA, HMGCR, BAG3, PGD, EGFL6, NUPR1, SAP30, ARHGEF2,
MYL6B, TPRKB, USP15, UQCR11, PTGS2, LARP7, NDUFS4, SLC2A3, CPA3, CXCL3, RNASE1, POLB, LSM7, EIF1B, PPBP, ASCC1, ATP2C1, KRCC1, TERF2IP, MYCBP, RGCC, HOXB2

Gene set: Fisetin
